24hr promethazine
Rattus norvegicus, Enrichr library TG GATES 2020

Set type: genes differentially expressed in rat or human cells and tissues after a compound
Resource: https://toxico.nibiohn.go.jp/english/

Genes (356):
Top2a, LOC102553917, Rasgef1b, Cdc42ep3, Scnn1a, Ech1, Decr1, Slc34a2, Zfp189, Sox4, Aldh5a1, Dipk2a, Oaf, Clic1, Cep70, Igf2bp3, Nrip1, Cstpp1, Fam222a, Acer2, Kif22, Casp8, Ccng2, Il2rg, Filip1l,
Mdc1, Mpzl2, Ppcs, Palmd, Ccdc66, Crot, Bcar3, Mapkapk2, S100a10, Col5a1, Coq10b, Trim36, Col1a2, Cgn, Nrep, Por, Prc1, LOC100910524, Ackr4, Atp2b2, Baiap2l1, Pex11a, Smg7, Kif23, Il13ra2,
Pdk4, Pclaf, Eppk1, Prim1, Ppp1r14a, Arhgef19, S100a11, Cyp17a1, Spring1, Zfp958l1, Vnn1, Kiaa0040, Saxo6, Trim59, Fndc4, Dnajb1, Lox, Hmcn1, Acot9, Tstd3, Mfsd2a, Cyp4a8, Mcm4, Gramd4, Rgs3,
Krt19, Hes6, Dut, Aldh1a1, Ppara, Anxa2, Enpp4, Sqle, Camk2d, Wsb1, Rassf5, Nr0b2, Tcf19, Tk1, Rab27a, Anks4b, Bmf, Mcm6, Ap1s2, Aldh1a7, Fmo2, Pla2g12a, Tceal1, Pbk, Irak2,
Tcea3, KIS2, Rtp3, Thrsp, Spats2l, Adgre5, Capn5, Pxdn, Timeless, Pxmp4, TRIM34B, Rnd3, Zfp618, Lpin1, Lgals1, Lrrc8d, Bub1, Rprm, Chd1l, Psmb8, Ccnb1, Klf13, Impact, Alas1, Pea15,
Gstt3, Col1a1, Dpysl2, Spon2, Tnfaip2, Msmo1, Cks2, Aldh1b1, Tacc3, Pld1, Herpud1, Vsig10, Gata4, Retreg1, Coro1a, Zfp367, Caprin2, Laptm4b, Ilf3, Tet3, Ldhd, Foxa1, Asf1b, Usp2, LOC100910558,
Kif20b, Cyp1a1, Sqor, Pstk, Rnf41, Cldn25, Slfn2, Neurl3, H6pd, Idi1, AMD2, Ugt2b1, Ubtd2, Bcl6, Slc13a4, Cyp1a2, Batf2, Flna, Vgll4, Hivep1, Enpp5, Steap3, Akip1, Gatm, Cdkn3,
Pde4b, Ezr, Slco1a4, Enc1, Islr, C19h1orf198, Col5a2, Pklr, N4bp2l1, Ect2, Tent5c, Stac3, St8sia1, Proser2, Klf15, Tbc1d31, Rell1, Knstrn, Nedd9, Phgdh, Ripk2, Slc25a25, Parp4, Ier5, Gbp7,
Acot4, Tom1l2, Rnf125, Ap3m2, Lysmd4, RT1-S3, Cyp3a23-3a1, Fbxl3, GM13377, Hnrnpa2b1, Irs3, Dlgap5, Aurka, Reep5, Anxa1, LOC102555644, PLAC9A, Rasgrp2, Tagln, Nr3c1, Gdf15, Rapgef5, Zfp354a, Pdcd4, LOC102551211,
Esm1, Gadd45b, Icam1, Mcpt1, Vim, Ripply1, Nfe2l2, Atxn1l, LOC102546766, Ube2c, Scd, Spc24, Prnp, Snx18, Ube2b, GM14744, Pdlim7, Aspm, Tpm4, RT1-T24-4, Eci1, Nfil3, Ckb, Zfp420, Kif20a,
Nav2, Xiap, Irf1, S1pr2, Slc22a5, Smtn, Sardh, Ephx1, Lmo7, Cdc20, Arhgap11a, S100a6, Myrip, Nuf2, Tubb6, Zfp518b, Epha4, Osbpl11, Hyls1, Glyatl2, Tsc22d1, Rt1-ec2, Fyn, Mmgt1, Gpcpd1,
Gadd45g, Stn1, Adam6, Vav2, Tnfrsf11b, Lgals3bp, Nr1d1, Cirbp, R3hdm2, Micu2, Hsdl2, Spc25, Crip1, Trim25, Il6r, Fgl2, Racgap1, Ahnak, Resp18, Tnfrsf9, Chek2, Sema4a, Zfp518a, Loxl2, Stbd1,
Rbl1, Tubb5, Ccnb2, Cdk1, Cmss1, Ptdss2, Cyp2b21, Rcan1, Per1, Tppp, Fkbp5, Dll1, Znrf1, Spata13, Rrm1, Rfc4, Sgk1, Iglc1, Cacna1f, Serpinh1, Srsf4, Mid1ip1, S100a9, Lima1, Ackr3,
Pycr2, Neurl1, Mki67, Gpr146, Bhlhe40, Ubd, Smc2, Cotl1, Marcks, Zfp503, Ccna2, Cenpl, Dgkd, ALDR5, Hycc2, Pld4, Ca3, H1f0, Slc43a1, Cdkn2c, Tsku, Synpo, Ppih, Igtp, Cd48,
Crem, Bmp4, Chordc1, Timp2, Serpinb9, Polg2
